Identifies Expressions Bcor-Af9 Binding GSE105767 1
Mus musculus, Enrichr library RNAseq Automatic GEO Signatures Mouse

Study: GSE105767
Set type: genes differentially expressed between conditions of a GEO RNA-seq study

Up-regulated or higher (250):
Nedd9, Tcf7l2, Slc24a5, Clec7a, Treml2, Gpnmb, Slc7a8, Snai3, Pak6, Il1rn, Hck, Pdpn, Nfkbia, Lima1, Tnfaip3, Alcam, Hmox1, Plek, Slc28a2, Adam8, Pros1, Id2, Adora2b, Vcan, Slfn2,
Fcgrt, Adgre1, Sdc4, Tnfrsf23, Ptgs1, Plscr1, Naaa, Myadm, 6430548M08Rik, Abcg1, Tbc1d4, Cyp4a12a, Ccr5, S100a9, Hp, Slc39a2, Lcn2, Slc37a2, Mrc1, Irak3, Il18rap, Myof, Cd68, Camp, Lrg1,
Bst1, Cstdc4, Pik3r5, Lipg, Msr1, Cacnb2, Vcl, Itih5, Itgax, S100a4, Ly6a2, Irs2, Adcy3, Saa3, Sorbs1, Optn, Stfa2, Pira2, Osbpl3, Itgam, Fcgr1, Ms4a6d, Flvcr2, Prom1, Stk10,
Sh2d3c, Sp9, Ffar2, Rgl1, Lrp1, Tgfbi, Bcar3, Cd52, Tmem154, Plxnc1, Rnf144b, Csf1r, Csta2, GM14548, Lilrb4a, Vwf, Trem2, Ptafr, Pirb, Dapk1, Cdh1, Bhlhe41, Myo1e, Pram1, Gcnt2,
Chst15, C3, Septin5, Slc40a1, Spp1, Itga1, Ctsc, Mmp28, Zhx3, F5, Tpd52, Evi2a, Clec4a2, Siglece, Ngp, Il1r2, Pknox2, Tlr13, Cd9, F13a1, Cd44, Bmpr1a, 4930438A08Rik, Tbc1d8, Tpcn2,
Slco4c1, Flnb, Lpl, Cd38, Gapt, Camk2d, Rnf43, Olfm4, IL1F9, Abcc5, Lgmn, Agl, Dnmt3a, Bahcc1, Tnf, Atp6v0d2, Arap2, Ear2, Pilrb2, Fpr2, Apobr, Slc6a12, Rflnb, Tagap, Il7r,
Bcl2a1a, Jun, Arhgap4, Dhrs3, Ap1s2, Dsp, Acsl1, Lyset, Pparg, Lyz2, Csf2ra, Fpr1, Clec4n, Pag1, Csn2, Rasgrp4, Hsd11b1, Cd177, Ubash3b, Gsap, Slc15a3, BC100530, Treml6, Abi3, Capg,
Plp2, Ltf, Nlrp1b, Ca4, Rin2, Rassf4, Fcnb, Ttc21a, Clu, Dip2c, Ikbke, Itgb2l, Ltb4r1, Irf5, Dip2a, Olfm1, P2ry14, Akr1b8, Chil3, Mmp9, Plekhg1, Slc11a1, Nlrp3, Lgals3, 9830107B12RIK, Stfa2l1,
Ahnak, Ccr1, Tcaf1, Anxa1, Ch25h, Tlr7, Mpeg1, Shtn1, Fgr, Stfa3, Klhl6, Fos, Cd300lf, Stfa1, Lhfpl2, Svep1, Phlda1, Ctss, Csn1s1, Sgk1, Klf4, Slc31a2, Nceh1, Tlr2, Tbc1d9,
Ace, Gpr137b, Aoah, Lsp1, C5ar1, Cd180, Wfdc21, Kcnn4, Mmp8, AI607873, Cyp4a12b, Ccl6, Cd274, S100a6, Ptch2, Ak3, Plcg1, Bhlhe40, Arsb, Pilra, Cybb, S100a8, Gngt2, Marchf1

Down-regulated or lower (250):
B3galt1, Smim24, Hoxa11, Prxl2a, Rcn1, Xlr, Tlcd2, Sipa1l1, Pcdhga10, Prr5, Lamc1, Gpr179, Macroh2a2, Dleu7, Thbd, Sult4a1, Clstn3, Pkp3, Cttn, Ly9, Slc7a4, Jag2, Bambi, Fcho1, Cd1d1,
Arhgef28, 2900026A02Rik, Mtcl2, Itpr3, Padi4, Trp53bp2, Mlph, Fbxo17, Rbpms2, Nt5c3b, Osbpl5, Atp8b2, Kank2, Ehhadh, Lama5, Clec2f, Adgra3, Itsn1, Cbx2, Aldh1l1, Man1a, Pcbd1, Cyp11a1, Ccdc91, Acy3,
Pdgfrb, Alox5, Muc13, Cyp39a1, Oaf, St8sia5, Zbtb8a, Tha1, Gramd2b, Gcnt4, Fam169b, Dnajc10, Frzb, Ssbp2, Tpst1, Ptpn21, Nxpe1-ps, Map1b, Slc39a14, Tox, Limk1, Serpine2, Dgki, S1pr3, Ccdc9b,
Sell, Lrig1, Adgrb1, Tceal8, Ogdhl, Slc13a5, Cc2d2a, Klhl5, Amot, Pafah1b3, Galnt18, Nxpe3, Col6a3, Dab2ip, Peak1, Isoc1, Pcdh7, Irx5, Bdh1, Tnik, Dmwd, Crip1, Ano4, Dnah8, Cd276,
Ctla2a, Chdh, Fgd1, Zcchc3, Tfpi2, Slco3a1, Eps8l1, Ccdc40, Tns1, Stra6, Xlr4a, Ifngr1, Plscr3, Syce1, Nkg7, Chst14, Smpdl3a, Krabd3, Myo7a, Sox12, 5730409E04Rik, Fam237b, Myo18b, Gkap1, H2-Ab1,
Rps6ka2, Slc22a3, Nacc2, Celsr1, Prelid2, Sh3d19, Rsph1, Clec11a, Nt5e, Fgfbp3, Qng1, 1700048O20Rik, Mllt6, Fuom, Cfap57, Rtl8a, Shisa2, Gpd1, Slc26a6, Palld, Zfp3, Egln3, Arhgap28, Kif17, Hspa2,
Satb1, Jag1, Rangrf, Gstm5, Gprasp2, Gm3883, Nlgn2, GM20425, Mansc1, Cracd, Rmdn2, Nol4l, Eya1, Tmem98, Fads2, D630039A03Rik, Ncam1, Oas1g, Apoo, Nefh, Lrp11, Pde11a, Nrarp, Thy1, Rftn1,
Zfp783, Dusp18, Tacstd2, Stk32c, Kdm5b, Fut8, 2310030G06Rik, Tm7sf3, Capn11, Pawr, Ppargc1b, Cgnl1, Cul7, Prickle3, Dock3, Pgrmc1, Pecam1, Adgrl1, Ppp1r14c, Spsb4, Cabcoco1, Chchd10, Itga6, Hpgd, As3mt,
Galnt6, Megf10, Sdc2, Paqr5, Adgra2, Prdx4, Pcsk9, Xlr4b, Tst, Hnf4a, Crim1, Slc13a2, Xlr4c, Mab21l2, Nav2, Adgrg7, Tmem82, Ssx2ip, Cdr2l, Dnaja4, Plekha5, Parp8, Zdhhc8, Bmp8a, Xlr3b,
Gja5, Acyp2, Kazn, Armcx2, Zfp286, Glyat, Ccm2l, Kcng2, Heg1, Bhlha15, Tgfbr3, Lipo3, Igf2r, Abcb1a, Msantd3, Hoxa10, Prickle1, Efemp2, BC026585, Galm, Vcam1, Ptpn3, 3830403N18Rik, Msl3l2, Vill
